# alpha-ergocryptine-2572

Organism: Homo sapiens
Source: Harmonizome dataset CMAP Signatures of Differentially Expressed Genes for Small Molecules
Set type: small molecule perturbation
Association: gene-small molecule associations by differential expression of gene following small molecule perturbation
Measurement: gene expression by microarray

Increased expression (98):
AHCYL2, AOAH, ARG1, ARHGEF9, ATP10B, ATP9B, AXL, BPI, CAV1, CCL20, CD38, CD86, CHI3L1, CREM, CRMP1, DAGLA, DNAJB12, DOCK4, DPY19L1, DUSP4, DYNC2H1, EFNB2, FCAR, FCMR, FMNL1,
FTH1, G3BP1, GAS2L1, GLI3, GPR19, GPX2, GUCY1B2, H2BC4, HDGFL3, HIF1AN, HLA-J, HOXA10, ICOSLG, IFT70A, KIDINS220, KLF3, KLK1, KYNU, LAMA4, LAT2, LMF2, MAPK8, MCAM, MCTP2, MED25,
MEF2C, MFAP3L, MMP14, MRC2, MST1, NDUFB7, NECTIN2, NPC1, NRG1, NUP54, OPRPN, PADI2, PAPSS2, PARP3, PBXIP1, PDE4B, PHF20L1, PLSCR1, PPP1R16B, PRB1, PTK2, RECQL5, SCN5A, SDC2, SH3TC1,
SHMT1, SIPA1L1, SIRPB1, SLC16A4, SLC2A5, SLITRK5, SNW1, SPSB3, SZT2, TFDP2, THBS1, TMC6, TNFRSF12A, TRA, TSC2, URB1, VEGFA, ZFHX3, ZNF155, ZNF177, ZNF215, ZNF467, ZNF821

Decreased expression (98):
- NOCT (nocturnin)
- GIPR (gastric inhibitory polypeptide receptor)
- MTRF1 (mitochondrial translation release factor 1)
- H3C11 (H3 clustered histone 11)
- IQSEC2 (IQ motif and Sec7 domain ArfGEF 2)
- FGF23 (fibroblast growth factor 23)
- CHST4 (carbohydrate sulfotransferase 4)
- WASF3 (WASP family member 3)
- ENO3 (enolase 3)
- LOC257152
- EYA3 (EYA transcriptional coactivator and phosphatase 3)
- FAM163A (family with sequence similarity 163 member A)
- EEIG1 (estrogen-induced osteoclastogenesis regulator 1)
- MYO1E (myosin IE)
- GABRB2 (gamma-aminobutyric acid type A receptor subunit beta2)
- RNF25 (ring finger protein 25)
- DMTN (dematin actin binding protein)
- STMN4 (stathmin 4)
- RHBDF1 (rhomboid 5 homolog 1)
- TIAM2 (TIAM Rac1 associated GEF 2)
- SPEF1 (sperm flagellar and cilia associated 1)
- JAM3 (junctional adhesion molecule 3)
- PKIG (cAMP-dependent protein kinase inhibitor gamma)
- DGCR11 (DiGeorge syndrome critical region gene 11)
- KANSL1L (KAT8 regulatory NSL complex subunit 1 like)
- VWA1 (von Willebrand factor A domain containing 1)
- MSC (musculin)
- ZBTB25 (zinc finger and BTB domain containing 25)
- LRRC49 (leucine rich repeat containing 49)
- STBD1 (starch binding domain 1)
- IFNA17 (interferon alpha 17)
- CHST8 (carbohydrate sulfotransferase 8)
- GABRA4 (gamma-aminobutyric acid type A receptor subunit alpha4)
- PMEL (premelanosome protein)
- SLC12A8 (solute carrier family 12 member 8)
- ME3 (malic enzyme 3)
- SYT13 (synaptotagmin 13)
- REPS2 (RALBP1 associated Eps domain containing 2)
- HLA-DMB (major histocompatibility complex, class II, DM beta)
- PBOV1 (prostate and breast cancer overexpressed 1)
- ART1 (ADP-ribosyltransferase 1)
- UPK3A (uroplakin 3A)
- HOXC8 (homeobox C8)
- CD79A (CD79a molecule)
- COX6A2 (cytochrome c oxidase subunit 6A2)
- FRMPD1 (FERM and PDZ domain containing 1)
- MKRN3 (makorin ring finger protein 3)
- MAP3K1 (mitogen-activated protein kinase kinase kinase 1)
- NCKAP1L (NCK associated protein 1 like)
- FBXO31 (F-box protein 31)
- SLCO1B1 (solute carrier organic anion transporter family member 1B1)
- KCNMB1 (potassium calcium-activated channel subfamily M regulatory beta subunit 1)
- ABCC2 (ATP binding cassette subfamily C member 2)
- BMP15 (bone morphogenetic protein 15)
- CYP7B1 (cytochrome P450 family 7 subfamily B member 1)
- CBLIF (cobalamin binding intrinsic factor)
- IGFBP4 (insulin like growth factor binding protein 4)
- HRH2 (histamine receptor H2)
- PDK4 (pyruvate dehydrogenase kinase 4)
- NRAP (nebulin related anchoring protein)
- CPNE7 (copine 7)
- AVPI1 (arginine vasopressin induced 1)
- MGLL (monoglyceride lipase)
- MRAS (muscle RAS oncogene homolog)
- PCOLCE2 (procollagen C-endopeptidase enhancer 2)
- IGKV3-20 (immunoglobulin kappa variable 3-20)
- CDON (cell adhesion associated, oncogene regulated)
- CHRNB1 (cholinergic receptor nicotinic beta 1 subunit)
- CFAP45 (cilia and flagella associated protein 45)
- PDE8B (phosphodiesterase 8B)
- ZNF280A (zinc finger protein 280A)
- TEC (tec protein tyrosine kinase)
- CNKSR2 (connector enhancer of kinase suppressor of Ras 2)
- NR1D2 (nuclear receptor subfamily 1 group D member 2)
- WNT1 (Wnt family member 1)
- MRPS18C (mitochondrial ribosomal protein S18C)
- TCTN2 (tectonic family member 2)
- EEF1A2 (eukaryotic translation elongation factor 1 alpha 2)
- FKBP9 (FKBP prolyl isomerase 9)
- PLEKHG6 (pleckstrin homology and RhoGEF domain containing G6)
- AIM2 (absent in melanoma 2)
- GSTT1 (glutathione S-transferase theta 1)
- TNS2 (tensin 2)
- SULT1B1 (sulfotransferase family 1B member 1)
- SIGLEC9 (sialic acid binding Ig like lectin 9)
- QTRT1 (queuine tRNA-ribosyltransferase catalytic subunit 1)
- FAM184A (family with sequence similarity 184 member A)
- PRR7 (proline rich 7, synaptic)
- KCNA3 (potassium voltage-gated channel subfamily A member 3)
- PER3 (period circadian regulator 3)
- CNGB3 (cyclic nucleotide gated channel subunit beta 3)
- PTGIR (prostaglandin I2 receptor)
- GSN-AS1 (GSN antisense RNA 1)
- HOXB9 (homeobox B9)
- FOXO4 (forkhead box O4)
- KLRG1 (killer cell lectin like receptor G1)
- DDN (dendrin)
- SHPK (sedoheptulokinase)
